Gene list: CPC006 SW620 6H-BRD-A36630025-0.35
Species: Homo sapiens
Database: Enrichr library LINCS L1000 Chem Pert
Set type: genes differentially expressed after treatment with a drug or compound
Resource: https://clue.io/

Up-regulated or higher (157):
PRCP, AURKA, BCL6, EEF1D, TP53BP1, ATP10B, IFT122, DICER1, NTRK2, FASTKD2, DYRK1B, ATF4, CNOT8, TOB2, MRPS16, NRSN2, BFSP2, ARHGAP12, ARID5B, GUF1, CASP1, TCP10L3, TM4SF1, CREB3L1, IL16,
ATF7IP2, MTOR, HDGFL3, HUS1, HLTF, RTN3, HAB1, MEIS3P1, CARTPT, PLCB3, ITPK1, CCHCR1, CACNA1D, GABBR2, CAPZA2, ESR1, GPC4, SRCAP, NR3C1, ADCY2, NR0B1, CDC14B, FGFR3, CPOX, ZWILCH,
ATP2C2, HEBP1, KRT5, NUP214, AP1M2, TUBB6, ATXN2L, CCND3, KBTBD2, B4GALT3, FZR1, PYY, CDC45, COLGALT2, EHD2, ANAPC5, PTMA, FAM234B, CNOT3, LSM14A, ICAM1, ICAM3, TMX1, GP9, ANXA11,
NRTN, ATP6V0A1, ABHD2, DCSTAMP, CCNA2, ASB4, AFF1, C11orf71, CFLAR, ASGR1, FOXN1, GHR, ZNF329, RNF34, MTCL1, SOS2, CMAS, APOE, GNAS, ACAT2, CPNE6, IFI44L, CCN2, NBR1, MAP2K2,
ATP2B3, BNIP3L, DNAI2, ZXDB, TCF12, KCND3, ZXDC, CCDC91, ATG9A, ANKRD26, AHNAK, ARPC2, EDEM3, GNAZ, PKP3, OGT, CD84, APRT, HLF, CDC40, NPEPL1, FBXO24, GLUL, PIN1, CACNA1I,
ARSD, KIDINS220, THRA, FN1, IL1A, HSPA13, DDX31, ENPP1, CD80, MAPKAPK2, ZWINT, H4C4, CCKBR, BAX, YRDC, AUP1, ARID4B, TGM2, CACNB2, PAGR1, H2AZ1, ADH5, CD33, ITCH, UBE2C,
ANO10, MBD3, ZNF287, NCR3, CEP135, AOX1, ARMH3

Down-regulated or lower (186):
ADGRA2, SQSTM1, GSTZ1, ST18, JUN, FAM107A, SCARB1, AKT2, PHKG2, CXCR5, HIRA, NUP62, CYP4F11, CDK17, CSNK1E, EHD3, EEF1E1, PRG4, NPC1, CDHR1, TBC1D9B, CTSK, ABCC8, EDA, NRIP3,
DDAH2, ALPG, AP3S2, ZFPL1, FAM149B1, WASHC5, NUP93, CX3CR1, NPRL2, CREM, CX3CL1, CES2, IL4R, FPR3, PPP1R7, BABAM2, PSMA7, CDC42EP2, CLIC5, RFC5, DCT, BAHCC1, PTPN13, EGR4, GYG2,
G3BP1, HDGFL3, DIAPH1, CFLAR, HSPB1, PPM1B, FDFT1, ZFAND5, CD81, ZSCAN12, CIZ1, EZR, FCER1A, EP300, FAM13A, SMG7-AS1, COG7, HAUS5, CALB2, ELOA, EXOSC4, CENPE, SNHG20, ARID1A, DENND1C,
AHSP, CAPN1, ERGIC3, KIF15, ANKRD12, ZC2HC1C, ETFB, NR3C1, LYRM9, FGL1, IL1B, CAPNS1, VPS28, PDHX, EGR1, CELF2, PRR7, CLN3, CA14, ARHGAP35, DBH, SPTAN1, FERMT1, RPAIN, EIF2B3,
TFDP1, CIAO3, CAMK2B, NUSAP1, ACVRL1, C2CD2L, CHD7, RAC2, S100A6, KAT6A, F2RL1, QTMAN, COBL, HADH, EDNRB, GLRA3, COL4A3, CPSF6, FEZ2, HTR3A, ATP5MJ, COL1A1, DEFB1, CRHR1, EEF1A2,
BMP4, ACAP1, CYB5R1, NOSIP, ATP6V0A4, ZNF250, CNTNAP2, GAL, AKIRIN2-AS1, ERLIN1, DUSP1, CTLA4, CACNB1, FOXF1, APPBP2, CROCC, PPM1H, ANGPTL2, ZFTA, CACNG4, PXN, APEX1, CD36, MRPL15, ELP3,
COX7C, AKR1A1, SMYD3, RPL28, CALML5, ACO2, HES1, APOC1, CTSG, SH2D3A, CHRNG, MYO10, ELSPBP1, LAGE3, GGCX, ADSL, CPNE1, COMP, ADAM28, ARID5A, CTBP1, CNR1, CLOCK, IKBKE, ATP6V1D,
CSGALNACT2, RNF128, CALML4, FRY, COX5B, CYBA, CRABP1, EYA2, C2CD2, ABCC6, IFNA21
